Gene list: CPC013 A375 6H-BRD-K49865102-10.0
Species: Homo sapiens
Database: Enrichr library LINCS L1000 Chem Pert
Set type: genes differentially expressed after treatment with a drug or compound
Resource: https://clue.io/

Up-regulated or higher (29):
ACO2, AOX1, ASPN, BMP1, BTBD7, C6orf62, CAPN9, CASKIN2, CBLL1, CCDC25, CHRNA5, EHD1, GFPT1, H2AC11, HS2ST1, IGF1R, JUN, KCND2, LOC145678, MPC2, PIK3R3, PRR5, PYGL, SEC63, SLCO5A1,
SNHG20, SYNRG, TJAP1, TM4SF1

Down-regulated or lower (92):
ACSBG1 ACTG1 ADAM22 ADAM23 AK2 AKR1B1 AKT1 ALDH3A1 ALDH7A1 ALPK3 ALX3 AMACR AMFR ANK2 ANXA11 AP1M2 APBB2 APPBP2 AQP1 ARHGAP22 ARHGAP25 ARID1A ASIC2 ASMTL ASPH
ATG12 ATP2C1 ATXN2L BAHCC1 BCAP29 BCLAF1 BHLHE40 CA4 CALU CAPG CARMIL1 CCR9 CD6 CDC40 CDKN2D CEP131 CHMP1B CHRNG CSF2RA CST8 CTBP2 CTTN DCUN1D4 DDX31 DIRAS3
DKK3 DUT EIF4E2 ENDOU EPHA2 EPHA3 FAM149B1 FAM153A FBXO11 G6PC2 GJB3 GPAA1 GTF3C2 GYPA GYS1 HDAC6 HFE HLA-DMA HNRNPAB HSD17B11 IL4R JPT2 KCNJ16 KLF9 LINC01565
MBD3 MTERF3 NALF1 NAXD NOSIP NPRL2 PLEKHH3 PPIL2 PRAF2 PTPRF RAB11FIP2 RUVBL1 SGF29 SH3BP5 SLC22A1 SMNDC1 ZWINT
